Set: LJP006 MDAMB231 24H-PD-173074-10
Species: Homo sapiens
Database: Enrichr library LINCS L1000 Chem Pert
Set type: genes differentially expressed after treatment with a drug or compound
Resource: https://clue.io/

Up-regulated or higher (74):
ACLY, ACSL3, APOD, ARHGEF2, ASNS, ASS1, ATF4, CARS1, CEBPB, CREB1, CXCL12, CXCL5, CYP51A1, DDIT3, DDIT4, DHCR24, DHCR7, DHRS2, EPRS1, FADS1, FDFT1, FDPS, FGF13, FN1, FXYD3,
GARS1, GSTA4, HERPUD1, HMGCR, HMGCS1, HSD17B7, HSPA1A, IDH1, IDI1, IFITM1, INSIG1, IQGAP1, LDLR, LSS, MGST3, MSMB, MSMO1, MT1X, MTHFD2, MYO1D, NEU1, NUPR1, PCK2, PDGFRL, PERP,
PEX11A, PHGDH, PIK3C2B, PLCB1, PPARG, PROM1, PSAT1, QPRT, RHOQ, S100P, SC5D, SCD, SLC2A10, SLC7A11, SQLE, SQSTM1, STEAP1, SYT1, TPD52, TRIB3, TSC22D3, VAT1, WIPI1, XPOT

Down-regulated or lower (33):
- APOE (apolipoprotein E)
- AQP1 (aquaporin 1 (Colton blood group))
- ARPP19 (cAMP regulated phosphoprotein 19)
- ASF1B (anti-silencing function 1B histone chaperone)
- BIRC5 (baculoviral IAP repeat containing 5)
- CCNA2 (cyclin A2)
- CLEC2B (C-type lectin domain family 2 member B)
- CTSE (cathepsin E)
- CXCR4 (C-X-C motif chemokine receptor 4)
- DCK (deoxycytidine kinase)
- DUSP2 (dual specificity phosphatase 2)
- EFEMP1 (EGF-like fibulin extracellular matrix protein 1)
- EPCAM (epithelial cell adhesion molecule)
- F3 (coagulation factor III, tissue factor)
- FGFR3 (fibroblast growth factor receptor 3)
- FOXM1 (forkhead box M1)
- GINS1 (GINS complex subunit 1)
- GPR183 (G protein-coupled receptor 183)
- H1-2 (H1.2 linker histone, cluster member)
- H2BC12 (H2B clustered histone 12)
- H2BC12L (H2B clustered histone 12 like)
- HAMP (hepcidin antimicrobial peptide)
- ID1 (inhibitor of DNA binding 1)
- IGFBP4 (insulin like growth factor binding protein 4)
- KIF20A (kinesin family member 20A)
- KLHDC3 (kelch domain containing 3)
- NUSAP1 (nucleolar and spindle associated protein 1)
- PLAC8 (placenta associated 8)
- PLK1 (polo like kinase 1)
- RFC2 (replication factor C subunit 2)
- SLC1A3 (solute carrier family 1 member 3)
- TGM2 (transglutaminase 2)
- YWHAE (tyrosine 3-monooxygenase/tryptophan 5-monooxygenase activation protein epsilon)
